GSE220520_3_v_9_ethanol_mouse
Mus musculus (genes given as human orthologs), Harmonizome dataset RummaGEO Drug Perturbation Signatures

wild type pair fed replicate liver strain c57bl/6 sex male vs fat1+/ etoh lps + rve1 replicate liver strain c57bl/6 sex male (RummaGEO, )

Study: GSE220520
Link: https://rummageo.com/term-search?q=GSE220520
Set type: drug perturbation
Association: gene-drug perturbation associations by differential expression of gene following drug perturbation
Measurement: gene expression by RNA-seq

Increased expression (716):
ACOD1 ACOX2 ACP3 ACTB ADAM8 ADAM9 ADAMTS15 ADAMTS4 ADORA1 ADORA2A ADPRH ADRB2 AFDN AGTRAP AIFM2 ALDH3A1 ALDH3B1 ALDOA ALKBH6 ALOX5 ALPK1 AMBP ANGPTL4 ANKRD2 ANKRD66
AP3S1 APCS APOA4 APOBEC3H APOC2 APOLD1 APPL1 ARF1 ARF4 ARFGAP3 ARFIP2 ARHGEF10L ARID3A ARL15 ARPC1B ARPC5 ARSG ASB5 ASNS ASPRV1 ATG16L2 ATL2 ATP2A2 ATP6AP2 ATP6V0E1
ATP6V1D B3GALT1 B4GALT1 B9D2 BATF BAZ1A BCL10 BCL2L15 BCL7B BET1L BIRC2 BLCAP BLTP1 BMI1 BMPER BPGM BST1 BUD31 C14orf119 C18orf54 C1orf122 C1orf226 C1orf35 CA4 CALM1
CALR CALU CAMK2N2 CAMKK1 CAMTA2 CAPG CAPZB CARD19 CASKIN2 CCAR1 CCDC134 CCDC137 CCDC149 CCDC78 CCDC88B CCL5 CCR1 CD28 CD300LF CD302 CD33 CD38 CD52 CD63 CD9
CD93 CDH3 CDIPT CDK16 CDK20 CDK2AP1 CDK7 CDKN1A CEBPD CENPT CERK CERKL CFAP69 CFB CFL1 CGREF1 CH25H CHGB CHI3L1 CHST9 CIAO2A CIAPIN1 CIDEC CLEC4D CLEC4E
CLIC1 CLIP2 CLPTM1L CLTB CLTC CMPK1 CNTF CNTNAP1 COL4A1 COL4A2 COPA COPG1 CPB2 CPNE8 CPSF2 CREB3L1 CREB3L3 CRELD2 CRISPLD2 CRLF2 CRY1 CRYBB3 CSF3 CSGALNACT2 CSTB
CTBS CTSL CXCL14 CXCL9 CYB561 CYCS DCLK1 DCUN1D3 DDA1 DDIT3 DDIT4 DDX28 DDX39A DENND10 DENND5A DESI2 DLGAP2 DNAH12 DNAJB11 DNAJB5 DNAJC10 DNAJC12 DOCK3 DOK3 DPEP2
DPH3 DPP9 DPY19L1 DUSP2 EBI3 ECSCR EDEM3 EED EEF1E1 EFNA1 EFNA3 EGFR EIF2AK3 EIF4E EIF4G3 ELF3 ELP5 EMP1 ENPP4 ENTPD7 ENTR1 EPO ERC1 ERCC3 ERH
ERLEC1 ESAM ETFBKMT EVA1C EXOSC4 EZR F11R FAAP20 FABP4 FAM135A FAM187B FAM222A FARSA FBN1 FBXO2 FBXO44 FCAMR FCER1G FGA FGB FGG FGL1 FHL3 FICD FIS1
FKBP1A FLOT1 FNDC3B FOSL2 FOXL1 FOXRED1 FPR2 FRZB FSCN2 FTSJ3 FXYD5 FYB2 GABRE GADD45G GAN GAPDH GAS2L1 GATA6 GBA1 GDE1 GFPT1 GFPT2 GINM1 GIPC1 GJA1
GLA GMPPA GNB1 GNL3L GOLGA4 GOLT1B GOSR2 GPAT3 GPHA2 GPR107 GPR31 GPR35 GPRC5B GRINA GRN GTF2A2 GTF2E1 GTF3C6 GZMB HACD3 HARS1 HCLS1 HEATR1 HEG1 HESX1
HEXIM1 HILPDA HM13 HMOX1 HNRNPA2B1 HNRNPU HOMEZ HOOK1 HP HPRT1 HPX HRCT1 HSP90AA1 HSPA13 HSPA5 HSPB8 ICAM1 IFITM5 IFT43 IGSF5 IL10 IL18BP IL1R1 IL1R2 IL36G
IL6 INHBB INSC INSIG2 IRAK3 IRF7 ITGA5 ITGA7 ITGAM ITGB3 ITIH3 ITIH4 ITM2C JAK3 JUNB KATNB1 KCNE4 KCNJ8 KCTD1 KCTD17 KDM4A KLHDC10 KRAS KRT222 L3MBTL3
LAMA5 LBHD1 LBP LCN2 LDHA LENG9 LEPROTL1 LGMN LITAF LOX LPGAT1 LRFN3 LRG1 LRRC70 LSM12 LTB4R LTF LY6D LYSMD3 LYVE1 MAB21L2 MACROH2A2 MAD2L2 MAMSTR MAN2A1
MANF MAP3K1 MAP3K14 MAP4K4 MAP7D1 MAPK13 MAPK7 MARCHF9 MARCO MBD6 MCEMP1 MED24 MEGF8 MEIS3 METTL1 MGAT5 MIGA1 MIOX MMP14 MMP7 MMP9 MORF4L2 MPG MPZL1 MRPL17
MS4A4A MSN MT3 MTDH MTHFD1L MTHFD2 MTNR1B MVP MYD88 MYDGF MYO16 MYO1G MYOM3 NAP1L1 NCK1 NCSTN NDE1 NECAP2 NEDD9 NEK6 NEK9 NELFA NEMF NFASC NFIA
NFIL3 NFKBIA NFKBIE NFKBIZ NGDN NGF NIPA2 NIPSNAP2 NKIRAS1 NKX3-1 NLRP12 NNMT NOB1 NOL12 NOP58 NOS3 NPY NRBP2 NRG1 NRG4 NSRP1 NUCKS1 NUDT18 NUPR1 NUS1
NXF1 OCSTAMP OLR1 OR10J5 ORAI2 ORM1 ORMDL3 OSBP OSBPL10 OSMR OVCA2 P3H1 PAK1IP1 PALM2AKAP2 PAWR PCSK5 PDE1B PDIA3 PDZRN3 PELO PEX11A PFDN4 PFN1 PGLYRP1 PGM3
PHF20L1 PHF5A PHGDH PID1 PIK3C2A PIM1 PIWIL2 PKM PLA2G7 PLAC8 PLAUR PLD1 PLEKHA1 PLIN4 PLPP5 PNO1 PNP POLE4 POLR2D POLR3D PON2 POU6F1 PPP1R18 PPP2R5B PRCP
PRELID3B PRG4 PROK2 PROS1 PRPF31 PRPF38A PRR13 PRSS16 PRUNE1 PSMB5 PSMC5 PSMD13 PSMD8 PSME3IP1 PSTPIP1 PTPN1 PTPRN2 QSOX1 QSOX2 R3HCC1L RAB11FIP4 RAB18 RAB34 RAB4B RAB7A
RABEPK RAC2 RAP1GAP2 RASD1 RBM3 RBX1 RCAN2 RCCD1 REL RELT RHBDD2 RHBDF2 RHOC RILPL1 RILPL2 RINT1 RIPK3 RP9 RPAP3 RPL27A RPL7L1 RPP38 RRAS RRS1 RSPH4A
RTF2 RTN4RL2 RWDD4 S100A11 S100A6 S100A8 S100A9 S1PR2 SACK1A SACK1G SBNO2 SCAMP5 SCARA5 SCN8A SCRG1 SCYL2 SDSL SEBOX SEC13 SEC22B SEC23IP SEC24D SEC61A1 SEC61G SECISBP2
SELENOS SELP SEMA4C SEMA6B SERINC1 SERINC3 SERP1 SERPING1 SH3BGRL3 SH3PXD2B SKAP2 SKIL SLC11A1 SLC11A2 SLC16A3 SLC35B1 SLC35E4 SLC35G2 SLC37A1 SLC39A10 SLC39A7 SLC40A1 SLC41A2 SLC45A3 SLC75A1
SLCO4C1 SMIM45 SNX10 SNX11 SOCS3 SOWAHB SPATS2 SPCS2 SPPL2A SPRYD3 SPSB3 SRGN SRP19 SRP68 SRPRB SSR1 SSR2 SSR3 SSU72 ST7L STEAP4 STING1 STT3B STX18 SUMO3
SUPT16H SURF4 SWSAP1 SYBU SYNPO SYS1 SYT12 SYVN1 TACC1 TACC2 TADA2B TAF1C TAGLN2 TBC1D24 TBCB TBL2 TDO2 TENM1 TES TFDP1 TFG THBD THPO TIMM10B TIMP1
TINAGL1 TLE3 TLNRD1 TM4SF4 TM9SF1 TMBIM4 TMED10 TMED2 TMED4 TMED7 TMED9 TMEM119 TMEM120A TMEM125 TMEM167A TMEM214 TMEM248 TMEM258 TMEM263 TMEM268 TMEM41A TMEM82 TMEM9B TMPRSS2 TNFAIP3
TNIP1 TOR3A TP53RK TPD52 TPGS1 TPM4 TRAF2 TRAF3 TRAM1 TRAM1L1 TREM1 TRIM27 TRMT61A TRPV2 TSEN54 TSLIG1 TSPO TSSC4 TTC33 TTPAL TUBA8 TUSC3 TUT1 TXLNA TXNDC11
UBA5 UBE2F UBE2G2 UBE2M UBFD1 UBTD1 UFM1 UPF2 UPP1 USO1 USP35 USP39 VAMP5 VARS1 VASP VCAN VIM VMA12 VMP1 VTA1 VTN VXN WFDC2 WTAP XPNPEP1
XRCC4 XRRA1 XTBD1 YIPF5 YOD1 YPEL4 ZBTB21 ZBTB7A ZC3H12A ZDHHC13 ZMPSTE24 ZNF106 ZNF25 ZNF251 ZNRF1 ZSCAN22

Decreased expression (726):
A1BG, AACS, AADAC, ABCA2, ABCD2, ABCD3, ABCG5, ABCG8, ABHD16A, ABI3BP, ABTB1, ACAA1, ACACA, ACAD10, ACAD9, ACADSB, ACHE, ACOT12, ACTA2, ACTG2, ACTN1, ADAMTS13, ADGRA3, ADGRD1, ADGRV1,
ADH1C, ADRB1, AFG2B, AFM, AFMID, AGK, AGMAT, AGO1, AIFM3, AK2, ALB, ALDH2, ALDH4A1, ALDH5A1, ALDH6A1, ALDH7A1, ALDH9A1, ALS2, AMZ1, ANGPTL2, ANGPTL6, ANKH, ANKS1A, ANKS4B, AOX1,
APLP2, APOA2, APOC1, APOE, AQP8, ARHGAP12, ARHGAP6, ARHGEF37, ARRDC3, ARSB, ASB18, ASPN, ASPSCR1, ASTN2, ATG3, ATIC, ATP6V0D2, ATP8A1, AUH, AWAT2, AZIN1, BANK1, BCAR1, BCKDHA, BCKDHB,
BDH2, BICD2, BKGD, BLNK, BPHL, BRCA2, BRD7, BRI3, BRI3BP, C10orf143, C22orf39, C2CD4D, C2orf68, C3orf18, C6, C7orf57, C8G, C9orf152, CA1, CA2, CA5A, CA8, CADM3, CAMK1D, CAPN7,
CAPRIN2, CARS1, CASP6, CASP9, CBLN3, CBX7, CCDC148, CCDC171, CCDC3, CCDC30, CCL27, CCN1, CCND1, CCT4, CD300LG, CD5L, CD82, CD99L2, CDADC1, CDC14B, CDC25B, CDH13, CDH18, CDKN1C, CDS2,
CEP250, CERT1, CES3, CFAP20, CHP2, CHRNE, CIMIP3, CISD1, CLDN12, CLEC4F, CLEC4G, CLN3, CMTM6, CMTM8, CNN1, CNST, COASY, COL14A1, COL16A1, COL18A1, COL24A1, COL4A3, COLEC10, COLEC11, COLEC12,
COP1, COPG2, CORIN, CPPED1, CPQ, CREBL2, CREG1, CRYM, CRYZ, CS, CSE1L, CSNK2A1, CTC1, CTSB, CTSD, CTSF, CWF19L1, CYB5A, CYB5R3, CYFIP1, CYP27A1, CYP2F1, CYP46A1, CYP4V2, CYP4X1,
CYP7A1, CYP7B1, CYS1, DAAM1, DAGLB, DAPK2, DAZL, DBP, DBT, DCLK3, DCT, DCXR, DDAH1, DELE1, DENND2A, DEPTOR, DGAT2, DGKZ, DHFR, DHRS3, DHRS7, DHTKD1, DIS3L, DKC1, DLAT,
DLG1, DLGAP1, DLL1, DMAC2, DMPK, DNAJC28, DOCK7, DOCK9, DOLPP1, DPP4, DPYD, DSG2, DSPP, DUSP6, DUT, DYNLL2, ECHDC3, ECHS1, ECM1, EEPD1, EFEMP1, EHD3, EIF4B, ELL3, ELOVL2,
EMP2, ENPP5, ERBB4, ERLIN2, ERLN, ESD, ETFA, EXD2, F13B, FAAH, FAAP100, FADS1, FADS2, FADS3, FAM13A, FAM149A, FAM151B, FAM219B, FAM228B, FAM8A1, FARP2, FASTKD2, FBLN2, FBLN5, FBXO21,
FBXO3, FCER2, FCMR, FDX1, FECH, FGF12, FGFR3, FGGY, FHOD3, FITM1, FLII, FN3K, FNIP2, FRMD4A, FRMD4B, FZD8, GABARAPL1, GALM, GAMT, GAS1, GASK1A, GBE1, GCDH, GCH1, GCHFR,
GCKR, GCLM, GCSAM, GCSH, GDF6, GHRL, GID4, GLUL, GM2A, GNGT1, GNPDA1, GPLD1, GPR12, GPRC5C, GPRIN3, GRID1, GRTP1, GSTO1, GSTT1, HADH, HAO2, HARS2, HAUS4, HCFC1R1, HDAC11,
HDAC6, HECTD3, HEPACAM2, HGFAC, HIBADH, HLF, HNMT, HOMER2, HP1BP3, HPGDS, HRG, HSD17B11, HSD17B6, HSPA12A, HSPA8, HSPD1, HTATIP2, HTRA4, IAH1, IDH2, IDH3B, IDS, IFT46, IGFALS, IGFBP2,
IGSF21, IL15, IL18, IL1RAP, IMPA2, INMT, INPP5E, INSYN1, IPO8, ISOC1, ITGA8, ITM2B, ITPKA, IVD, KANK2, KAT2B, KAZALD1, KBTBD7, KCNA2, KCNAB2, KCNJ16, KCNJ5, KCTD2, KDSR, KIAA0319,
KIAA0930, KIF1B, KLC4, KLF13, KLHL13, KLHL22, KXD1, L2HGDH, L3MBTL1, LAMA2, LCN8, LETM2, LIFR, LIG1, LIMD2, LIN7A, LIPC, LIPG, LRIT1, LRIT2, LRP4, LRPAP1, LTBP4, MACROD1, MADD,
MAFB, MAMDC2, MAN2A2, MAN2B1, MAOB, MAP2K3, MAP2K6, MAP3K4, MAP4, MAPK1, MAPK9, MAPKAPK3, MARCHF8, MAZ, MBL2, MBOAT7, MC3R, MCCC1, MERTK, METTL26, METTL27, MFSD1, MGME1, MGST3, MID1IP1,
MKLN1, MLXIPL, MLYCD, MME, MMP19, MOV10, MPC1, MPC2, MROH2A, MROH7, MRPL3, MRPL39, MRPS35, MSMP, MTHFS, MTURN, MTX3, MXI1, MYL1, MYL9, MYO10, MYO6, N4BP2L1, NAALADL2, NADK,
NAV2, NCALD, NCMAP, NDC1, NDFIP1, NDRG2, NDUFAF1, NDUFAF6, NES, NFIX, NGEF, NHSL3, NIT2, NKAIN2, NMRK2, NONO, NPEPL1, NPR2, NQO2, NR1D1, NR4A2, NREP, NRN1, NRXN1, NRXN2,
NSMF, NTM, NUP133, NYAP1, OAT, OCIAD2, OCLN, OGN, OLFML1, OPA1, OR52H1, ORMDL1, OSBPL5, OTC, P2RY1, PADI3, PAG1, PALM3, PANK1, PAPLN, PAPSS2, PARD3, PARD3B, PARP6, PAXX,
PCCB, PCOLCE2, PCSK6, PCYT1A, PCYT2, PDCD4, PDE4C, PDK1, PDLIM4, PDPR, PDXDC1, PER3, PFKM, PGCKA1, PGM5, PGRMC1, PHLPP1, PIERCE2, PIGR, PIH1D1, PIK3AP1, PIP5K1C, PIPOX, PITPNM2, PKHD1L1,
PKLR, PKP4, PLA2R1, PLCG1, PLEKHA6, PLPP3, PLSCR2, PLXDC1, PM20D1, PMF1, POLA1, PON1, POSTN, PPARGC1B, PPM1B, PPP1R37, PPP1R3E, PPP2R3A, PPP2R5D, PPP6R1, PRDX4, PRLR, PROC, PRODH2, PROK1,
PRPF8, PRPS2, PRR36, PRR5, PRXL2A, PTDSS1, PTGER2, PTGR3, PTK6, PTPRF, PTPRT, PTTG1IP, PUSL1, PWWP3A, PYGL, R3HDM2, RAB10, RAB14, RAB17, RAB1B, RAB3IP, RAB5B, RALGPS2, RARRES1, RASSF8,
RBP1, RBP4, RBPMS2, RCBTB1, RD3, RDH16, RDM1, RDX, RECQL4, RELN, RETREG2, RETREG3, RGN, RHOU, RHPN2, RIDA, RNF123, RNF145, RNF167, RNF186, RNPEPL1, ROBO2, RRAGB, RUSF1, RXFP3,
RXRG, SAP18, SARDH, SBK1, SC5D, SCAP, SCAPER, SCRN3, SDHA, SDHB, SEMA3D, SEPSECS, SEPTIN4, SERPINA6, SERPINF1, SFT2D2, SGPP2, SH3BP5L, SHPK, SIPA1L3, SLC10A1, SLC16A11, SLC16A2, SLC16A7, SLC17A4,
SLC1A2, SLC22A7, SLC25A10, SLC25A21, SLC25A31, SLC25A37, SLC25A44, SLC27A2, SLC27A5, SLC35A1, SLC35B2, SLC38A7, SLC39A8, SLC66A2, SLC67A1, SMARCC2, SMIM17, SMPDL3A, SMS, SNED1, SNTG2, SNX29, SOD1, SORCS2, SORD,
SPAG4, SPAG7, SPATA2L, SPATA6L, SPC24, SPTB, SRGAP3, ST13, STARD8, STARD9, STAT5B, SUCLG2, SUCNR1, SUDS3, SUGCT, SULT1A1, SVIL, SYCE2, SYT1, TAGLN, TANGO6, TAOK3, TARS3, TBC1D10A, TBC1D2B,
TBC1D9B, TCEA3, TCF7, TCN2, TELO2, TENT5C, TEX264, TFAP4, TFCP2L1, TGFBI, TGFBRAP1, THNSL2, THRSP, TIMP2, TIPE3, TK1, TKT, TLCD1, TM7SF2, TMBIM6, TMEM106B, TMEM106C, TMEM131L, TMEM144, TMEM14A,
TMEM184A, TMEM201, TMEM26, TMEM276, TMEM50A, TMEM63B, TMEM70, TMPRSS6, TNFRSF19, TNXB, TOB1, TOM1L2, TPM2, TPRKB, TREM2, TRPC7, TTC28, TTLL10, TTR, TULP2, TXNDC16, TXNL4B, UBE2H, UBE2R2, UBR2,
UGP2, UGT3A1, UMPS, UPP2, UQCC1, UQCRC2, USF2, VDAC1, VEGFA, VPS9D1, VSIG4, WDFY2, WDR6, WDTC1, WEE1, WFDC1, WRN, WSCD1, XCR1, XKR8, XPC, YPEL3, ZBTB12, ZFHX4, ZNF276,
ZNF385B
